# CNOT11

Organism: Homo sapiens
Source: CM4AI KOLF21J CRISPRi Gene Perturbation Atlas, Harmonizome

Up-regulated genes (405):
STAT5A, CHURC1, ERI3, RPL18A, HNRNPF, RABEP1, EPX, TAS2R43, DDX50, LAX1, C17orf75, LOC124906892, HMGCS1, FBXO30, NFIX, DERPC, ZFP1, CDC42SE1, ENO1, PSMA1, KLHL8, NT5C1B, HMGN2, OR14A2, APLNR,
ACSM4, PTCH1, OTC, DDX42, CPHXL2, EIF1, OR51A7, TEKT1, PRKAG3, CCDC51, H4C14, ZSCAN5B, AARS1, NOX4, PPP1R1B, SEMA6A, CD68, GSPT1, NPIPA8, AMER3, YBX1, USP1, CLCA2, CCDC172, MIS12,
MIX23, FASTKD4, SPATA22, LOC124903372, EDAR, LY6G6C, TSPAN32, GRIN2B, OOSP4A, HIC1, ARPC4, PSMD14, RAB7A, KLHL33, H2BK1, MRPL47, DNAAF2, APOBEC3B, PSMG4, FAM240A, TAS1R2, SLC23A1, CD63, LIPJ, RPS12,
PPAN, CNFN, BCL2L1, EDN3, ADH5, DCTN4, LYPLAL1, HMX3, RAD51B, NOA1, FXYD3, GPR85, SNRPD1, RPS23, BKGD, DMRTC1B, RPL17, SMCO1, CYTL1, MRRF, NEU4, UNKL, CLEC2L, CYC1, COPS7A,
AK5, CLEC20A, ODC1, DENR, CDH19, RPL12, IFIT1B, TRIM29, NFAM1, COX17, MGST1, F2R, PRRX1, ZNF615, PPIH, C1QTNF9, OR8H1, C20orf202, HENMT1, CHRD, S100A9, RPLP2, HES4, ZNF721, TEX38,
CFAP68, OR52D1, SECISBP2, DYDC1, RNF112, C1QBP, CHRNA1, COL22A1, PKM, PPIL1, PRODH2, POLR2F, HPRT1, RPLP1, PRSS38, SNRPN, TRAF4, RNF223, STEAP4, VASP, MUC13, KAT5, MRPS18C, SEC61G, CCL24,
ZBED11, COPB1, PABPC4, SELENOH, SPDYE10, PRND, RAC3, CDK11A, FMNL2, STK40, DZIP3, GLP2R, HRC, SLC35F3, SEMA4B, POPDC2, ATP6V0C, OR8D4, PRR15L, ISL2, EPS15, USP14, ZBTB25, ASB16, RPL32,
COX20, RGS13, POM121, FOXP3, GALNT1, HBZ, RPS14, NMD3, MAP1LC3C, NXF3, RAB36, ANP32E, ATP5PF, HIVEP3, VRK1, ASB9, TMEM98, SPEF1, ANXA1, NXPE1, RPL10, DNAH14, INO80, RPLP0, SPINK7,
CHN2, KHDC4, OR13A1, RBMX2, TRIML2, HSPA8, IFITM2, PLCB4, P2RX3, AKR1B10, VAMP5, C19orf12, UBE2U, TLX3, RALYL, NECAP1, GC, CRYBA1, HBA1, TIMM9, SAMD5, TBCA, BMP3, SLIT2, RBCK1,
PARP8, WNT7B, SLIRP, EDC3, ANXA10, RNF133, SFRP2, GDPD3, RSL1D1, ATP5MC3, ABHD13, LOC122539214, RPL26, APOBEC1, ETFBKMT, DNAJA1, PTPRG, APIP, WFIKKN2, IL9R, MAGED1, PPP2CB, MCHR2, WDCP, KRTCAP3,
SLC35G6, NPFFR1, KRT80, DEFB136, ENPP7, AKT3, FAM167A, PSTK, RPL21, PAX3, PSMG2, CHRND, DUSP8, PIWIL2, GPR162, LRIT3, LAS1L, NHERF4, PRDM16, PHACTR3, SPATA31G1, CYP2E1, STAM2, CCIN, DCLRE1B,
CRYBB2, ATP5MC1, FXYD5, PRELID2, POU4F1, CCN6, C11orf91, CALML5, RTP4, TPSB2, SP7, RPS2, PRSS21, WDR89, CCDC198, ADRA2C, NDUFB8, TAF1, YIPF7, PTH, TAS2R46, NOAZFP, CNNM1, GPR62, PCDHA3,
TAOK3, FUT5, TMEM276, CNEP1R1, IL12RB1, SERPINB2, VCAN, RPL18, TARS3, SH2D6, TIMMDC1, TOMM6, GBP4, RHOT2, MYH7B, RPP38, GASK1B, GOLPH3L, DUSP5, LST1, SNRPE, KLF1, SUCO, PCDHA7, RABGEF1,
TBC1D16, SLC9A3, FAM135B, PCDHA5, SIX6, TBC1D28, CLEC5A, AK4, ENTHD1, ANKRD45, GDAP1L1, RORB, CYCS, AWAT1, ITGAD, RPS25, OR14A16, GART, GRIA2, MRPS30, KDM2B, GCNT2, RPS10, SPAAR, ATF5,
H2BC1, RNF138, MELTF, SLC2A5, SAXO6, BPIFC, ARIH2, FKBP1C, NOL12, DLK2, SLC6A7, FLI1, GLOD5, CPO, GSG1, HSPA14, MR1, SQSTM1, TSPO2, GPX1, ST6GALNAC1, TMEM74B, CFAP210, CCDC9B, ATP5PO,
GABARAP, PFDN2, NTNG1, CIMIP2B, C15orf62, COMMD9, DCUN1D5, CLEC18B, AHNAK, LDB2, MRPL51, RPL27, UCN, PTGS2, TXNDC5, IL12B, NR6A1, PSMD10, LRRK2, TMEM167A, BCR, SPRY4, CRX, DPH3, IGF2,
UQCRB, LRRC10B, URAD, UBC, H2BC11
